ZRANB1
Homo sapiens, CM4AI KOLF21J CRISPRi Gene Perturbation Atlas, Harmonizome

Up-regulated genes (251):
TTC36, EDN1, SP140L, MAMDC4, SPMIP6, GNGT2, CMTM2, RASSF10, HAO2, C2orf78, RAP1GAP2, OR2F1, MICOS10-NBL1, TMEM71, C2CD4A, CA6, MAPK15, PLVAP, ERVK3-1, TNFRSF6B, EVL, TREM2, ZNF726, NBPF14, BMP3,
TPTE, AKNAD1, KRT39, GYPC, CALM2, SYT5, KCNH3, ZNF624, ZNF142, SCRG1, HNF4A, HMX3, C10orf90, TMEM100, SMIM36, OR2A14, MZB1, GPR151, MEIOSIN, C17orf113, LMNTD1, BDKRB1, APBB3, EIF3H, SPTBN4,
EEF1AKMT4, SELP, TMEM50B, CACNA2D4, MAS1, GPR146, ZMYND15, CFB, FCRL5, PRTG, SLC26A9, SAMD5, RC3H2, VMP1, KCNIP3, KCNJ11, BIVM, C16orf54, TNFRSF21, EPHB3, TSSK4, PLEKHG7, MYO7A, ADGRE3, SLC52A1,
CCNE1, ADO, PDC, CPNE1, ZNF343, DUSP29, PCDHA13, SEMA4C, DNAAF19, KCNT1, RSPH14, NXPE1, PTPN20, MISP, PAX7, NACAD, MT1A, ZNF614, ANGPTL7, GPR26, ITGA10, FMO2, RAB44, PDCD1LG2, SNX29,
YY1AP1, SLC16A7, IDI2, CD86, AKR1C2, CHRNA10, ABCC10, GPRASP1, CCL25, XCL1, PLEKHD1, NOTCH2NLR, UPB1, ATPAF2, ITGB7, SLC25A18, RGS22, PCDHGA12, VSTM5, SLC32A1, TRPC5OS, ERICH6B, GRM2, GPAT3, CD22,
SIGLEC15, ZNF620, TEX55, RAB7B, WNT4, IDUA, SMKR1, ZNF585B, SCCPDH, CRTC2, KCNA2, PTGES2, PCDH12, ISM2, LOXL4, SLC25A34, TRAPPC10, UBE2L5, POPDC2, TBX1, OXA1L, PARP3, ADAM8, CD96, CCDC68,
FOXN4, F3, SLC39A4, CYP2F1, SMIM41, NOX3, MDN1, HBA2, PLA2G2C, ZC2HC1B, DHDH, GNRH1, MUC1, SMLR1, ZNF345, LYSMD2, TMPRSS11F, P2RX7, UPK1B, ZEB2, CDH11, APBB1IP, RASL10A, TUFM, FABP9,
KLK14, PCDHB14, LTA, DUSP16, CHADL, EPHA10, RFX6, TPH1, PSG9, SLX1A, PIK3CA, LCN15, ZNF233, SAMD11, NOP56, PRDM1, C9orf152, ATP5MGL, TM4SF1, ARHGDIB, EGFL6, SSC5D, CYP3A43, LCN10, PRRX1,
GJA5, EBF4, C1orf232, CX3CL1, HDIP1, IL11, FLACC1, PSD2, EIF4E1B, TEX53, ABCB5, TMEM156, OFD1, REP15, FAM229A, LRRC3, HELT, EVC, LOC124906892, OR1F1, DCAF12L1, GOLPH3, UPK3A, MYL5, THSD8,
RNF112, C20orf204, PTGDR, TMPRSS12, GAD1, FNDC7, TRPA1, CISH, SLC37A2, MYBPHL, ARHGAP11B, MVB12A, GPR149, CD52, ABI3, TRADD, MAGEL2, CCN5, SMPD3, FNDC1, DOC2B, CATSPER4, FRMPD2, HHEX, LGALS14,
C1orf141
